Organism: Homo sapiens
Source: Enrichr library RNAseq Automatic GEO Signatures Human
Set type: genes differentially expressed between conditions of a GEO RNA-seq study

Up-regulated or higher (250):
ABCC8, ABTB1, ACAD11, ADAM12, ADD1, ADGRB3, ALCAM, ALK, ANK1, ARHGAP36, ARID3A, ARK2C, ARL2, ARPC3, ARPP21, ASIC1, ASL, ASTN1, ATOSB, ATP13A3, BCAT2, BEGAIN, BMPR1B, BNC2, BSDC1,
C12orf76, C6orf120, CA10, CACNG4, CAMK4, CASP3, CBLN2, CCDC68, CCNB1IP1, CELF2, CELF3, CELSR3, CEP41, CHGA, CHGB, CHRNA3, CHRNB2, CLASP2, CLCN3, CLCN5, CLMN, CLSTN3, CNTNAP5, COX7C, CP,
CREB5, CYB561, CYGB, CYP4V2, DBH, DCX, DDC, DGKB, DLG2, DLK1, DNAAF9, DOC2B, DPP10, DUSP3, DUSP4, DUSP8, DYRK1B, EBF1, EFNB2, EML2, EML6, ENTPD4, ERICH3, EYA1, FAM131A,
FAM163A, FAM222B, FAM78B, FAT1, FBXO10, FGL1, FOXO4, FSTL5, GAB2, GABARAPL1, GALNTL6, GAP43, GCH1, GOLGA7B, GPR137C, GPRASP1, GRIA2, GRIK2, GRK5, GTPBP2, H2AC6, H2BC5, H2BC6, HCN2, HDAC10,
HID1, HIVEP3, ICA1, IFITM10, IGF2, IGF2BP3, IGFBPL1, IL20RA, INSM2, IQCN, IQSEC3, ITGA1, KCNH8, KCNJ11, KCNJ8, KCTD7, KDM6B, KHNYN, KIAA0319L, KIAA1614, KIF5C, KLC2, KLHL29, KRTAP5-2, L1CAM,
LAMP5, LIMK1, LMBRD1, LONRF2, LRRC8A, LRRN3, LURAP1L, MAP1LC3A, MAP3K3, MAP3K9, MAPK11, MAPK8IP1, MAST2, MFSD6, MGAT4B, MTMR9, MYO15B, MYT1, NBEA, NCAM2, NECTIN1, NEFL, NEFM, NELL2, NEUROG2,
NOS1, NPEPPS, NPY, NPY2R, NR2F1, NRBP1, ONECUT2, OTUD7A, PALS2, PAM, PAPPA2, PCDH1, PCNX2, PDE3A, PDE5A, PEAR1, PIK3R1, PLXNB1, PNPLA6, PPFIA3, PPP1R16B, PPP2R2C, PPP2R5B, PRCD, PRRT4,
PRSS12, PTPRH, PTPRR, PUDP, QDPR, RAB27B, RAP1GAP2, RELN, RET, RFTN1, RGS2, RIMS1, ROBO2, RP11-212D19.4, RP11-656G20.1, RP5-1187M17.10, RP5-862P8.2, RPL23AP21, RPS6KL1, RTL1, RUNDC3A, RYR2, SARM1, SCAMP5, SCG2,
SCN3A, SCN5A, SCRT1, SEPTIN6, SERINC2, SH2D3C, SH3BP4, SLC18A1, SLC25A29, SLC35D2, SLC35D3, SLC44A5, SLC6A2, SLITRK3, SMARCD2, SPRY2, SPSB4, SPTBN4, STMN4, SYNGR3, SYP, SYT11, SYT5, SYT7, TES,
TFAP2B, THSD7A, TMEM151A, TMEM151B, TMEM229A, TMOD2, TNFRSF21, TOX, TPRG1L, TPST1, TRAPPC14, TRIM67, TTC9, TULP3, TXNIP, UNC80, VIPR2, VLDLR, VSTM2A, XPR1, YJEFN3, ZBTB7C, ZFHX2, ZNF608, ZNF687

Down-regulated or lower (250):
YAP1, F2R, MYLK, ERCC8, TDG, FSTL1, LYPD6, EGLN3, B2M, STK38L, PSD3, PDLIM1, APPL2, ZMAT3, GPC3, TOP2A, KIF21B, MRAS, FNBP1L, COL4A1, CDC50A, CD59, TFPI2, DPYSL3, NTRK3,
COL5A1, MAFB, PLS3, NCAPD2, FAM168B, CD99, KIF26B, ZNRF1, CDC42EP1, TGFBR1, ENC1, KCTD5, HSPB1, FRAS1, HYOU1, SLC38A2, HHAT, SIX3, TRIM2, EIF1AX, ACTB, ANXA2, ELMO1, EPAS1, CALD1,
VMA21, TPM1, FBN1, OLFM1, OCRL, ECT2, RPS6KA2, SLC4A8, RGS4, POLE3, COPRS, COL1A1, FN1, CNN2, PLXNA2, ELK3, RASL11B, SV2C, PIEZO1, CERK, HSPG2, AEBP1, HTATSF1, SKA2, CPSF2,
GREM1, ID2, DCBLD2, SPARC, CCND1, NUAK1, STK26, LAPTM4A, FILIP1L, HBEGF, SEPTIN3, C7, NUCKS1, FAM107B, CENPF, PCDH10, PFKFB3, VIP, AHNAK, TUBB4B, CCL2, TBX2, SERPINE1, GRK3, NOTCH3,
RDH10, BIRC5, FBLN2, MAT2B, PTN, PRICKLE1, LMO4, CDC20, SEC14L1, MBTPS2, KCTD12, SLAIN2, NID1, ELN, SLC39A10, CTSV, NAV2, CRABP1, TGFB2, SCUBE1, MARCHF11, TFDP1, MGP, ATP1B1, LFNG,
ANP32E, SEMA5A, H2AZ2, MRPS23, SMAD6, PRXL2A, SPCS3, GNAI2, HSPB7, NECAB2, LMAN1, TRIP13, COTL1, IL32, DCP1A, PSAP, CRTAC1, IRF6, TMPO, PHLDB2, MFGE8, APOE, CKS1B, SSR3, PAPPA,
CDK2, CORO1C, AIF1L, SMARCD3, EPPK1, GRIK3, FOXC1, CACNA1G, C4orf46, FLNC, TEAD1, NPTX2, ISOC1, SLC71A1, KIF20A, LINGO4, TMSB4X, MKI67, SEMA3C, IGFBP5, CCN1, ENG, MRTFB, LBR, CSRP1,
CDC42SE2, PRSS23, NUDT11, MYH9, ETS1, ZNF503, GREM2, PCLAF, LAYN, S1PR3, PHGDH, TNC, NUDT21, PIK3R3, VCAN, TOMM22, ID3, MSX2, GNPDA1, SATB1, SHMT2, KIF15, MATN2, ASNS, TGFB1,
CAVIN1, RNPEP, GDF15, CAMK2D, GHITM, DESI2, SLC7A5, ADRA2A, ACTG2, SYNM, CDCA5, AKAP12, COL4A2, PPP2R2B, NGRN, FHL1, DKK2, PCDH17, HMGB3, SESN1, SLC39A14, RHOB, TMEM263, TXNDC16, SFT2D2,
ID1, RAI14, LMO7, LGALS1, RMND5A, VIM, SMC4, LOXL2, COL3A1, HTRA1, CDC42EP3, PTBP3, MAPKAPK2, NUSAP1, ASRGL1, TAGLN, EDNRA, ARSJ, SOX9, RAB31, ACTA2, PAFAH1B2, KITLG, PIP4K2B, RNF152

Set: Regulated Csa Csb Neuroblastoma GSE129002 1
Study: GSE129002
